Gene list: Senescence Apoptosis Pulmonary Mouse Bulk GSE132909 1
Species: Mus musculus
Database: Enrichr library RNAseq Automatic GEO Signatures Mouse
Study: GSE132909
Set type: genes differentially expressed between conditions of a GEO RNA-seq study

Up-regulated or higher (250):
2700099C18Rik, 6820431F20Rik, Aco1, Adam10, Aen, Aifm3, Akr1b8, Alg13, Alg8, Alkal1, Ankrd42, Arf4, Arfgef3, Arg2, Arhgap11a, Atad2, Atg3, Rad54l, Bhlhe40, Bltp3b, Bri3bp, Cacybp, Casp3, Ccar1, Ccdc18,
Ccdc83, Ccl2, Ccne1, Ccng1, Cct2, Ccz1, Cdc45, Cdkn3, Cds1, Cenpm, Cep83, Cfap36, Cfap45, Chaf1b, Cited1, Clip4, Cln5, Coprs, Cp, Cspp1, Ctps1, Cyp1b1, Dbf4, Ddias, Dhfr,
Dhx29, Diaph3, Dnaja1, Dnaja2, Dnajc15, Dnajc2, Dynlt1b, Dyrk3, Eci2, Ect2, Efcab11, Eif1a, Eif2s1, Eif2s2, Eif4e, Esd, Esrp1, Etf1, Etfdh, Exo1, Exoc5, F2rl1, Fabp5, Fam177a, Fancm,
Fbp1, Fbp2, Fbxo36, Fuca2, Rufy3, Gclc, Gins1, Gja1, Gk, Glod4, Glrx, Glrx3, Gm4374, Gm9531, Gnptab, Got1l1, Grhl1, Gspt1, Gsto1, Gtf2f2, Heatr5a, Hif1a, Hmgb3, Hspd1, Ift74,
Il13ra1, Impa2, Ipo5, Ipo7, Jade3, Jpt2, Kif23, Kmt5a, Knstrn, Kpna2, Krt8, Lactb, Lap3, Larp1b, Lgi2, Lilrb4b, Lin9, Lmnb2, Lpar2, Lrrk2, Macc1, Mad2l1, Malt1, Mapk13, Marchf5,
Mastl, Matcap2, Memo1, Metap1, Mex3a, Mfap3l, Mif, Mki67, Mms22l, Morc1, Mpc1, Myo19, Nanp, Nasp, Ndc1, Ndufaf2, Nfe2l2, Nhp2, Nipsnap3b, Nme2, Nmt2, Nop58, Nr6a1, Nrtn, Nsa2,
Nsd2, Nudcd1, Nxpe4, Ogfrl1, Oip5, Ola1, Osmr, Pabpc1, Pask, Pcgf6, Pgk1, Pgm2, Pgm3, Picalm, Pmm1, Pno1, Pole, Ppa1, Prc1, Prdx4, Prkra, Psat1, Psmc6, Psmd12, Psmd6,
Psme4, Ptrh1, Pycr1, Rai14, Rbbp8, Rbm3, Retnla, Rhou, Rpf2, Rps6kb1, Rragd, Rwdd4a, Sanbr, Scyl2, Sel1l3, Serpinb6b, Sfr1, Sgo2a, Shmt1, Shtn1, Slc19a2, Slc25a13, Slc25a20, Slc25a5, Slc26a4,
Slc39a11, Snx4, Snx7, Sowahb, Spag5, Spc24, Spdl1, Ssx2ip, Steap1, Steap2, Stil, Suv39h2, Syce2, Syncrip, Tanc2, Tank, Tbc1d31, Tbc1d8, Tceal9, Tdrd5, Tedc1, Tes, Tmsb15b1, Tom1l1, Tomm70a,
Top1, Tpmt, Trip13, Ttc13, Tuba4a, Txnrd1, Uba3, Ube2k, Ube2t, Uchl3, Ufm1, Uhrf1, Usp15, Usp33, Utp18, Vps26a, Vps29, Wee1, Whrn, Wnt7b, Rad51, Xrcc5, Ybx2, Zfp948, Zmat3

Down-regulated or lower (250):
0610009L18Rik, 1810010H24Rik, A530016L24Rik, Abca17, Abcb4, AC109138.1, Acacb, Adam1b, Adam33, Adgrf2, Adipoq, Adra1a, Agap1, Amigo1, Ank1, Aoc3, Aox3, Aplp1, Arid3b, Asb2, Axin2, Baiap3, Bambi, Bcan, Bex2,
Bmyc, Bpifb5, Ca3, Ca7, Carinh, Carmil2, Carns1, Cars2, Cbs, Cbx7, Cd300lg, Cdh16, Cfd, Chia1, Chst1, Cidec, Cldn23, Clstn1, Cmya5, Cnr2, Cox6a2, Cpne5, Cracr2b, Crb2, Csad,
Cst8, Cxcr5, Cyp11a1, Cyp1a1, Dapk2, Dgkg, Dmtn, Dph7, Dtx1, Dusp23, Edc3, Elmod3, Emc10, Enho, Ephb6, Erp27, Espn, Etv5, Extl1, Fabp1, Fabp12, Fads1, Faim2, Fam110a, Fam178b,
Fam219b, Fam3a, Fancc, Fasl, Fbxl12, Ffar1, Fgfbp1, Foxj2, Foxo4, Fstl4, FUT10, Fut2b, Gabra3, Gabre, Gabrq, Galnt13, Gga3, Ggt5, Gjb6, Gm10644, Gm128, Gm14569, Gm16042, Gm16505, Gm6166,
Gm6863, Gnmt, Ngb, Gypc, Gzmm, H2-K2, H2-Oa, Haao, Hapln3, Hdac10, Hdhd5, Hepacam, Hes2, Hid1, Hlx, Hoxc4, Hsf4, Idua, Ighv7-1, Insig1, Ism2, Itpr2, Izumo4, Kbtbd11, Kcnf1,
Kcng2, Kcnk5, Kctd2, Khk, Klk8, Kptn, Lbx2, Lrrc61, Lynx1, Lyrm9, Mesp2, Mlxipl, Mmp28, Mppe1, Mpz, Ms4a2, Nat9, Nbeal2, Nhsl1, Npff, Nppa, Npr1, Npr2, Nrde2, Nrg2,
Nrn1, Nrxn2, Nthl1, Ntn5, Nxpe3, Nxph3, Obscn, Orai3, P4htm, Padi2, Papln, Patz1, Pced1b, Pck1, Pdk2, Peg10, Pfkm, Pgap6, Pgghg, Pla2g1b, Plekhb1, Plin1, Plxdc1, Pofut1, Pou2af2,
Ppp1r1a, Ppp1r1b, Prrt1, Prxl2c, Qrfp, Rab6b, Radil, Rai2, Rasl12, Rgl1, Rnf112, Rnf167, Rph3al, Rpl30-ps10, Rtl6, Rtn1, Rtn2, S1pr4, Saysd1, Scd4, Scgb1c1, Shisa5, Sigirr, Slc13a3, Slc16a5,
Slc17a7, Slc19a3, Slc22a14, Slc25a53, Slc29a1, Slc52a3, Slc7a4, Slurp2, Smim10l2a, Snph, Spmip8, Stat5b, Sun2, Syt17, Tbc1d10c, Tcte2, Tex11, Tfcp2l1, Tg, Them6, Thra, Thrsp, Tmco6, Tmem121b, Tmem132d,
Tmem140, Tmem229b, Tmem269, TMEM28, Tmem44, Tmem45b, Tmem80, Tmprss5, Tor4a, Tshr, Tspan32, Txk, U2af1l4, Uba7, Unc5cl, Upk1a, Vamp1, Vamp2, Vsig2, Wnt10b, Wnt2b, Zc3hc1, Zcchc18, Zfp395, Sp2
